Organism: Homo sapiens
Source: Enrichr library LINCS L1000 Chem Pert
Set type: genes differentially expressed after treatment with a drug or compound
Resource: https://clue.io/

Up-regulated or higher (13):
BCAT2, BDKRB2, CCKBR, CLDN7, CYP51A1, ECHDC1, EMC7, PAGR1, PHKB, ZNF365, ZNF821, ZNF83, ZNF862

Down-regulated or lower (7):
- DUSP3 (dual specificity phosphatase 3)
- EPRS1 (glutamyl-prolyl-tRNA synthetase 1)
- ITGBL1 (integrin subunit beta like 1)
- KLHL27 (kelch like family member 27)
- LSR (lipolysis stimulated lipoprotein receptor)
- PLA2G2E (phospholipase A2 group IIE)
- RPAP1 (RNA polymerase II associated protein 1)

Set: CPC001 PC3 24H-scoulerine-10.0
